# Osteoclast Coupling Links Energy GSE141610 1

Organism: Homo sapiens
Source: Enrichr library RNAseq Automatic GEO Signatures Human
Set type: genes differentially expressed between conditions of a GEO RNA-seq study

Up-regulated or higher (250):
A1BG, AC004951.5, AC012314.1, AC012314.2, AC012314.3, AC012314.4, AC012314.5, AC012314.6, AC083899.1, AC145212.1, ACTA2, ACTG1P15, ACTG2, ADGRL3, AF111168.1, AGAP6, AK6, AKR1E2, AL136097.1, AL592183.1, AMDHD1, ANKRD20A2P, AP000936.1, APCDD1L, APOA1,
ARL16, ARRDC2, ATF7IP2, ATIC, BEX2, BMS1P10, BMS1P8, C11orf96, C16orf46, C22orf15, CATSPER3, CCT4, CDH3, CDIP1, CFAP184, CFAP68, CHMP1B2P, CIMIP2A, CNN1, CNTN4, CPEB1, CPNE6, CROCCP4, CSRP1, CTC-448F2.6,
CTD-2583A14.11, CTNNBL1, CXCL14, CYP4F24P, CYP4F29P, CYP4F35P, DAND5, DEFA1B, DEFA8P, DEFB1, DEFT1P, DHRS4L2, DLGAP2, DNAH2, DND1P1, DPEP1, DPP6, DSTN, DUX4L27, EFNA3, EGFL6, EIF3CL, EMD, EMX2, FAAH,
FAHD1, FAM187A, FAXC, FHL5, FIZ1, FKBP2, FLNA, FRG1CP, FRG1DP, FRG1EP, FRG1GP, GABRB3, GALNT9, GCHFR, GLIS1, GPR63, GREM1, GRIK5, GRIN2A, GSTT2B, H1-5, H2AJ, H4C1, HAS3, HBG1,
HIKESHI, HOXC11, HSD11B1, HSD17B6, HSPE1, HTR1B, IGHMBP2, IGHV3-79, IGHV3OR16-15, IGHV7-27, IGKV1OR10-1, IGKV2D-30, IGLV8-61, IL17B, ISL1, KCNAB1, KCNE2, KCNJ9, KCNMB1, KLHL32, KRT73, KRT8P12, KRTCAP3, LA16C-306E5.2, LBH,
LHPP, LIAS, LIPT1, LMOD1, LRGUK, LRRC4B, LRRC56, MEA1, METTL25B, METTL5, MFAP4, MGARP, MLLT10P1, MRGPRF, MRPL18, MRPL23, MRPL48, MRPL52, MRPL57, MRPS21, MST1L, MYH11, MYL9, MYLK, MYOCD,
NAA38, NBEAP1, NEDD8, NFYB, NKD1, NOMO3, NPM1P25, NRIP2, NSMCE1, NUDC, OCA2, OR7E154P, OXSM, PARD6A, PARP2, PAWR, PCDH10, PCSK7, PILRB, PITX1, PLD5, POP5, PPP1R14A, PRAP1, PRELID2P1,
PSMC5, PSPN, PTPRT, RAD51C, RBM22P2, RGS6, RHEBP1, RHOQP1, RIMS4, RMND5B, RNF181, RP11-274B21.3, RP11-291L22.9, RP11-425L10.1, RP11-566K19.5, RP11-762I7.5, RP11-79D8.2, RP4-740C4.5, RPL14, RPL23A, RPL23AP21, RPL26L1, RPL41P2, RPL4P6, RPS5,
RPUSD3, RRN3P3, RTCB, SAA1, SAA2, SACK1A, SBSPON, SCG2, SCUBE3, SDHAF1, SDK1, SF3B5, SH3GL1P3, SIX2, SLC25A19, SLITRK5, SMDT1, SNF8, SNRPD2, SPATC1L, STAG3L2, STAG3L5P, STUM, SURF1, TAGLN,
TBC1D3L, TBX1, TCHH, TENT5B, TERT, TFB1M, THYN1, TMEM116, TMEM18, TMEM184A, TNXA, TOMM6, TRNP1, TUBB2A, USP21, USP41P, VN1R1, VPS33A, WDR74, WFDC2, WNT16, YJU2, ZNF497, ZNF692, ZNF74

Down-regulated or lower (250):
ST18, CHST13, SP7, FRMPD4, MMP9, CHRNA3, ZNF449, CPZ, SMPD3, PKD1L1, NUTM2E, LRRC15, NCKAP5, SSH1, LIF, RP4-673D20.3, RAB38, CNBD1, GTF2IP7, COL1A2, PCSK9, COL22A1, CKAP4, COL1A1, TIAM1,
XPR1, ZSCAN32, FOLR1, MAP4K4, GIPR, SLC9B1, SLCO3A1, KDELR3, ZSWIM6, RCOR2, SHTN1, RP11-1070B7.1, NYAP2, ZSCAN12P1, BMP8B, CPD, GNPTAB, ELMO1, FMN1, KIRREL2, RP1-229K20.5, FBXW4P1, HOXA2, NELL1, SLC36A2,
C1QTNF8, FAT3, SLC22A1, SPATA13, KAZALD1, TUBBP10, RP11-583F2.1, LIFR, CKB, ULBP3, SRPX, EBF3, TANC2, KLRC4-KLRK1, ARFGEF3, MFAP3, NPHS1, MYO1B, SNRK, CPE, C1QTNF6, TCF23, AMPD2, ACSM6, IGF2R,
SGMS2, MMP16, SCN9A, WWC1, USP31, COL5A1, SLC44A5, RP11-77K12.5, AC016577.1, CADM1, DPP4, SPARC, MMP13, SLC47A1P1, SRGAP2C, BMAL1, ATP6V0D2, SLC9A2, GPR68, GXYLT2, APCDD1, ACP5, ATP8A2, SPOCD1, PGM3,
DNASE2B, RND1, HTR7P1, CYP26C1, CYSLTR2, PPEF1, ENPP6, ARR3, ROBO2, CH17-296N19.1, SLC13A5, CST3, COL13A1, CHAD, SRGAP2, PRR4, SPP1, ZNF609, TNFRSF11A, AFDN, OSMR, ADAMTS14, SATB2, CALCR, PAMR1,
CEMIP2, DCSTAMP, TM4SF19, IL1R2, CREB3L1, VDR, SYTL3, TRIM67, RBAK-RBAKDN, LPAR3, CCL16, SLC30A2, KIDINS220, ATP6V1B2, RHBDL2, MYO10, C11orf16, PELI2, PRSS35, PTPN4, DBIL5P2, ANO5, RARRES1, RP5-864K19.6, PARD6G,
RPSAP52, CDK5R1, BGLAP, UST, TRGV8, GPRIN3, PMS2P6, RP11-526D8.11, CPNE7, CRABP2, ALDH1L2, AK5, NEURL3, ARSB, FOSL2, SERPINF1, SH3GL2, IBSP, TPGS2, CDC42EP3, DSC2, LRP4, CACNA1E, MINAR1, NRIP3,
CERK, SLC41A2, ABHD17AP3, DIRAS2, SLC8A3, TBC1D30, OMD, ANTXR2, PTPRZ1, DTX4, GNG4, INSC, CTSK, CTHRC1, BNIP3P28, ADGRE2, RP11-369K16.1, ITGA2, CHRNA4, SLC9B2, CGREF1, RP11-551L14.4, HNRNPA3P1, STPG4, TNN,
FAM186B, CASP5, SHROOM2, CBLB, CCDC158, NDST1, VSIG8, GNS, SLC67A2, NRXN3, IMPG1, SCTR, RUFY4, SLC37A2, TMOD2, KCNG1, SRPK2, CDH2, ALPL, SP6, FAT1, MALRD1, SIGLEC15, CHMP4C, MYO6,
TRAFD1, B4GALNT3, PRR36, CDH15, CTD-2235C13.1, NKD2, LOX, BAMBI, COL5A2, ASIC4, LRRC8E, TP53I11, GCOM1, IGSF3, IFITM5, OSTCP1, C3orf22, AC005077.14, DFFBP1, ESYT3, RP11-266L9.1, FRRS1, CTC-224D3.1, CYP26A1, S1PR3

Study: GSE141610
